Set: Nfe2l2 KO mouse GSE8969 sample 2190
Species: Mus musculus
Database: Enrichr library Gene Perturbations from GEO
Study: GSE8969
Set type: genes differentially expressed after knockdown, knockout, mutation or overexpression of the named gene
Resource: http://www.ncbi.nlm.nih.gov/geo/

Up-regulated or higher (321):
Adh4, Eif1, Rpn1, Manf, Ugt2b1, Creld2, BC024137, F13b, Eif4a1, Ces1f, Gm4076, Derl2, C4bp, Hsp90b1, Glo1, AW112010, Ugt2b36, E430024C06RIK, Serpina12, Ces3b, S100a10, Akr7a5, Park7, Apol7a, Ugt2b5,
Gstm2, Saa4, Gm10268, Ifitm3, Abcc2, Gdi2, Cope, Ubc, Pdia4, Cdc34, Blvrb, Gstm3, Mbl1, Aldh2, Hmgn2-ps1, AI195470, Thrsp, Txn1, Akr1c14, Agpat2, Krt18, Dnase2a, Ugt2b38, Morf4l1-ps1, Ghr,
F2r, Xdh, Sord, Tuba4a, Rpl4, Apoa5, P4hb, Hyou1, Cct6a, Arrdc3, Scp2, Fetub, Cyp2f2, Ephx1, Gjb2, Fabp5, Ugt2b35, Rps6-ps2, Spcs2, Orm1, Smim14, Abcg2, LOC100503055, Prodh, Cyb5r3, Fdx1,
Htatip2, Eif4a2, Itm2b, Ldhd, 1200015M12Rik, Cfh, Serp1, Gsta1, Slc22a1, Dusp1, Arl6ip1, LOC630855, Mettl9, Perp, Gsta3, Sephs2, Fasn, Arg1, Lactb2, Pex2, Id3, Upb1, Prpsap1, Insig1, Slc22a7,
Cers2, Slc25a1, Ces1e, Rpl7, Cyb5a, Echs1, Reep6, Cat, Rpl3, Krt8, Gbe1, Ces2a, Tlcd2, Gstm6, Idh1, Glyat, Csad, Keg1, Gstm4, Timd2, G6pc1, Pgrmc1, LOC100503721, Zfp36, Calr,
C8a, Cdo1, Gstp1, Rgn, Rplp0, Hsd3b5, Cd81, Saa2, Cyp2a5, Hspa8, Edem1, Mpc1, Ap3s1, Nfe2l2, Prdx1, LOC100504952, Hmbs, Apoa4, Calm1, Lrg1, Wfdc21, Cyp2c23, Gclm, Ces2e, Slc27a2,
Dio1, Hexa, Slc2a2, Gclc, Tfpi2, Saa1, Ivd, Acsm1, Dusp6, Amd1, Ftl1, GM3601, Sec24d, Creg1, H2-Q8, Fth1, Mrfap1, Aox3, Cyp4a12a, Aacs, Slc33a1, Khk, Gsta4, Psme1, Ero1b,
Gm12191, Ugt2b34, Mgst1, Glrx5, Cd59a, C8g, Spint2, Taldo1, Ddc, Elovl3, Gchfr, Ndfip1, Bnip3, Skp1, Ugt3a2, Rarres1, Creld1, Osgin1, Adi1, Chp1, Amfr, Nat8f2, Nipsnap3b, Kyat3, Abcc3,
Akr1c6, Tmed2, Lrrc58, Iscu, Rplp1, Nudt7, Rps16-ps2, Rida, Spcs3, Gm3150, Oaz1, Ppp1r3c, Ssr3, Cyp2d9, Ces2c, Clptm1l, Glul, Msmo1, Hebp1, Tmem50a, Aqp8, Lamp1, Cnih1, Pnpla7, Aadat,
Hao1, Entpd5, Gsta2, Gstm1, Elovl6, Acsm5, Slc35b1, Ces1d, Serpina4-ps1, Degs1l, Bcap31, Pigr, Slc37a4, Slco1a1, Msra, Sdf2l1, Cyp2d22, Errfi1, Serpina3m, Aldh1a7, Cyp2c29, Dnajb11, Acbd5, Ces1g, Akr1a1,
Serpina1b, Hspa5, Agmo, RAB1, Aldh1a1, Mup10, Gamt, Suclg1, Alb, Mttp, Comt, Asgr1, Cyp2j5, Slc40a1, Ppib, Prdx6, Ttc39c, Tcp1, Hsd17b2, Idi1, Akr1c12, Herpud1, Dnajb9, Dstn, Nme2,
Cyp27a1, Ugt1a10, Cyp2c50, Cebpb, Aox1, Selenok, Rpl17-ps9, Acox1, Cyp8b1, Cyp2c54, Mup3, Adipor2, Cyp2c70, Cyb5b, Mcfd2, Me1, Eef1a1, Tram1, Aldh6a1, Alas2, Magt1, Gpx4, Mst1, Abhd3, Dnajc3,
Kdelr2, Grina, Acox2, Scd1, Crp, Tkt, Otc, Canx, G0s2, Sec14l2, Gm19579, Cyp7b1, Cyp2a12, Selenbp1, Higd1c, Slc25a47, Syvn1, Tsc22d1, Pygl, Ugdh

Down-regulated or lower (278):
Aadac, Aass, Abca3, Abca8a, Abcd3, Acadvl, Acat3, Acsl5, Actb, Actg1, Adh1, Afm, Agt, Agxt, Ahcy, Ahsg, Aldh1b1, Aldh9a1, Aldob, Ang, Angptl3, Apcs, Apoa1, Apoa2, Apob,
Apoc1, Apoc2, Apoc4, Apoe, Apof, Apoh, Apom, Por, Asl, Ass1, Atp5f1b, Atp5f1e, Atp5me, Atp5mf, Atp5mj, Atp5pd, B2m, BC023105, BC094435, Bhmt, C2, C3, C6, Cbs, Cd74,
Cela1, Cfi, Chchd10, Chchd2, Chka, Clu, Cox4i1, Cox5a, Cox5b, Cox6b1, Cox6c, Cox7a2, Cp, Cps1, Crot, Cth, Ctsb, Ctsl, Cyc1, Cyp2c38, Cyp2c39, Cyp39a1, Cyp3a11, Cyp3a41b, Cyp4a10,
Cyp4a14, Cyp7a1, Dbi, Ddt, Decr1, Dhcr24, Ebp, Ech1, Egr1, Ehhadh, Elovl2, Ero1a, Etfa, Etfb, F2, F5, Fads1, Fads2, Fbp1, Fga, Fgb, Fgg, Fgl1, Fn1, Foxq1,
Ftcd, Gabarapl1, Gadd45g, Gapdh, Gc, Gjb1, Gldc, Gls2, Gm10221, Gm12481, Gm12508, Gm13363, Gm13430, Gm16374, Gm3579, Gm5526, Gm5805, Gm8225, Gnmt, Got1, Gpx1, Grn, H2-Eb1, H2-K1, H2-L,
H2-T11-ps, H2bc22, H2bc4, Hacl1, Hadh, Hadha, Hal, Hamp, Hamp2, Hba-a2, Hbb-b1, Hgfac, Hhex, Hmgcs2, Hp, Hpd, Hpx, Hsd11b1, Hsd17b13, Hsd17b6, Hsd3b7, Hspa1b, Hspd1, Hspe1, Id2,
Ifitm2, Igfbp1, Igfbp2, Iigp1, Inmt, Itih2, Itih3, Itih4, Kng1, Kxd1, Lap3, Lcat, Lgals9, LOC100048552, Lpcat3, Lpl, Lyz1, Malat1, Maob, Gckr, Mat1a, Mbl2, Mpc2, Mpeg1, Msrb1,
Mt1, Mt2, Psap, Mup7, Naca, Nckap1, Ndufa1, Ndufa13, Ndufa2, Ndufa3, Ndufa5, Ndufa7, Ndufb4, Ndufb7, Ndufb9, Ndufc1, Ndufs5, Ndufs6, Ndufv3, Nnmt, Hrg, Nrn1, Pah, Pck1, Pebp1,
Pglyrp2, Phlda1, Phyh, Plg, Plin2, Rbp4, Pon1, Ppa1, Proc, Psma5, Psmb7, Ptpmt1, Pzp2, Rbp1, Rcl1, Rdh7, Rdh9, Retreg1, Retsat, Rnase4, Rnf125, Rnf145, Rpl11, Rpl19, Rpl31-ps12,
Rpl35a, Rpl36, Rpl36a, Rpl37a, Rpl38, Rpl39, Rpl41, Rpl9, Rplp2, Rps15a, Rps2, Rps21, Rps26, Rps27l, Rps27rt, Rps28, Rps29, Rps6-ps4, Sds, Sc5d, Sdc1, Sdc4, Serf2, Serpina1c, Serpina3k,
Serpina6, Serpind1, Serpinf2, Serping1, Slc38a4, Slc3a1, Slco1a4, Sqstm1, Sult1a1, Sult1d1, Suox, Tff3, Tgtp1, Tmem256, Tmsb4x, Tpt1, Trf, Trp53inp1, Ttc36, Ttpa, Ubb-ps, Uox, Uqcr11, Uqcrb, Uqcrfs1,
Uqcrh, Vamp8, Vtn
